Gene set: Perturb_6836_KO_METTL3_SRP193002
Species: Homo sapiens
Database: Harmonizome dataset PerturbAtlas Signatures of Differentially Expressed Genes for Gene Perturbations
Description: KO perturbation targeting METTL3 in HCT116 cell line (Study accession: SRP193002) (PerturbAtlas)
Set type: gene perturbation
Association: gene-gene perturbation associations by differential expression of gene A following perturbation of gene B
Measurement: gene expression by RNA-seq

Increased expression (100):
MAPK15 IGLON5 TTYH1 ZNF740 NDUFB9 PLK1 RRBP1 THBS1 ARSG TECPR1 IGFL2 CARHSP1 SPC24 RGS11 C1orf122 ODAD3 SIGLEC12 PLXNB3 NCBP2L RECQL5 MXRA8 PRRT2 REEP5 STK25 AP1G2
THEM5 CYP24A1 PXDN GNA11 JRK ASPDH FAM227B CDC14B FBXL19 SLC25A22 ADAMTSL4 CCDC152 POLR3H PDE7A FZD4 AFAP1L2 C2 E4F1 ITGB7 CERT1 DOP1A CEP72 IRS1 ARRDC1 SOX15
UBE2D4 LOC100130705 SIK2 TMEM120B GCSAM FSIP1 BNIP2 NFRKB DNASE1L2 H4C9 RUVBL1 FXR2 MIPOL1 RELL1 SDR39U1 ROGDI PHF3 BOP1 MRTO4 POLR1G HPS3 GPR20 MAZ SNTB1 MTERF2
BRI3 LRRC4B CD37 HABP4 MYH7B MBNL1 GJD3 MPC2 RNF39 NUMA1 MUC15 SIRAL1 SORT1 GPD1 PRMT7 DAZAP2 PRRG1 MAF1 PAGR1 PNCK SOX30 PSMF1 ADGRG5 ANKRD13A ERAP1

Decreased expression (100):
- TOX4 (TOX high mobility group box family member 4)
- ENOSF1 (enolase superfamily member 1)
- TICRR (TOPBP1 interacting checkpoint and replication regulator)
- COX20 (cytochrome c oxidase assembly factor COX20)
- NFE2L3 (NFE2 like bZIP transcription factor 3)
- SNAPC3 (small nuclear RNA activating complex polypeptide 3)
- MNMIP1 (manchette microtubule inner protein 1)
- RECQL (RecQ like helicase)
- CMTM7 (CKLF like MARVEL transmembrane domain containing 7)
- USP34 (ubiquitin specific peptidase 34)
- SPRYD4 (SPRY domain containing 4)
- RIC1 (RIC1 partner of RAB6A GEF complex)
- WDR33 (WD repeat domain 33)
- RBIS (ribosomal biogenesis factor)
- TSNAXIP1 (translin associated factor X interacting protein 1)
- GPLD1 (glycosylphosphatidylinositol specific phospholipase D1)
- SRR (serine racemase)
- SLC16A4 (solute carrier family 16 member 4)
- PDXDC1 (pyridoxal dependent decarboxylase domain containing 1)
- SLC4A4 (solute carrier family 4 member 4)
- PLLP (plasmolipin)
- MARCHF7 (membrane associated ring-CH-type finger 7)
- JAM3 (junctional adhesion molecule 3)
- PPIL2 (peptidylprolyl isomerase like 2)
- FANCD2OS (FANCD2 opposite strand)
- PLEKHG4B (pleckstrin homology and RhoGEF domain containing G4B)
- LOX (lysyl oxidase)
- SLC18A2 (solute carrier family 18 member A2)
- NIPA2 (NIPA magnesium transporter 2)
- PYROXD1 (pyridine nucleotide-disulphide oxidoreductase domain 1)
- CLBA1 (clathrin binding box of aftiphilin containing 1)
- SRSF9 (serine and arginine rich splicing factor 9)
- LCORL (ligand dependent nuclear receptor corepressor like)
- JMJD4 (jumonji domain containing 4)
- ITGB1BP1 (integrin subunit beta 1 binding protein 1)
- FN1 (fibronectin 1)
- TYMS (thymidylate synthetase)
- POLG (DNA polymerase gamma, catalytic subunit)
- PHC3 (polyhomeotic homolog 3)
- ANKRD61 (ankyrin repeat domain 61)
- LHFPL3 (LHFPL tetraspan subfamily member 3)
- PRELID1 (PRELI domain containing 1)
- KCNIP4 (potassium voltage-gated channel interacting protein 4)
- RER1 (retention in endoplasmic reticulum sorting receptor 1)
- DCAF1 (DDB1 and CUL4 associated factor 1)
- TSPAN31 (tetraspanin 31)
- MLX (MAX dimerization protein MLX)
- TNRC6C (trinucleotide repeat containing adaptor 6C)
- TRIM59 (tripartite motif containing 59)
- TLCD3A (TLC domain containing 3A)
- GZMB (granzyme B)
- SPDYE6 (speedy/RINGO cell cycle regulator family member E6)
- PAQR4 (progestin and adipoQ receptor family member 4)
- WDR5B (WD repeat domain 5B)
- TOMM34 (translocase of outer mitochondrial membrane 34)
- PDIA6 (protein disulfide isomerase family A member 6)
- DNM2 (dynamin 2)
- RNF214 (ring finger protein 214)
- TMPRSS9 (transmembrane serine protease 9)
- DBNL (drebrin like)
- EVL (Enah/Vasp-like)
- MIA3 (MIA SH3 domain ER export factor 3)
- ZNF276 (zinc finger protein 276)
- TSC2 (TSC complex subunit 2)
- ABCB8 (ATP binding cassette subfamily B member 8)
- SLC38A10 (solute carrier family 38 member 10)
- CAPN2 (calpain 2)
- KIF7 (kinesin family member 7)
- WDR90 (WD repeat domain 90)
- KLC1 (kinesin light chain 1)
- RAB3GAP2 (RAB3 GTPase activating non-catalytic protein subunit 2)
- HEATR5A (HEAT repeat containing 5A)
- MRPS18C (mitochondrial ribosomal protein S18C)
- MYO1E (myosin IE)
- ZNF337 (zinc finger protein 337)
- GATA2 (GATA binding protein 2)
- TMEM80 (transmembrane protein 80)
- CYP3A5 (cytochrome P450 family 3 subfamily A member 5)
- CEPT1 (choline/ethanolamine phosphotransferase 1)
- WBP2 (WW domain binding protein 2)
- IKBKG (inhibitor of nuclear factor kappa B kinase regulatory subunit gamma)
- WDR6 (WD repeat domain 6)
- NOSTRIN (nitric oxide synthase trafficking)
- CHRNA3 (cholinergic receptor nicotinic alpha 3 subunit)
- AKAP19 (A-kinase anchoring protein 19)
- DIS3L (DIS3 like exosome 3'-5' exoribonuclease)
- GNPTAB (N-acetylglucosamine-1-phosphate transferase subunits alpha and beta)
- DNAJC17 (DnaJ heat shock protein family (Hsp40) member C17)
- SPDYE3 (speedy/RINGO cell cycle regulator family member E3)
- TBL3 (transducin beta like 3)
- ZNF710 (zinc finger protein 710)
- EML5 (EMAP like 5)
- CD302 (CD302 molecule)
- BRAF (B-Raf proto-oncogene, serine/threonine kinase)
- FUT2 (fucosyltransferase 2 (H blood group))
- GON4L (gon-4 like)
- CEMP1 (cementum protein 1)
- CIZ1 (CDKN1A interacting zinc finger protein 1)
- GPRC5D (G protein-coupled receptor class C group 5 member D)
- ZNF711 (ZFX family zinc finger ZNF711)
